Set: CRYZ
Species: Homo sapiens
Database: Harmonizome dataset LINCS L1000 CMAP CRISPR Knockout Consensus Signatures
Description: crystallin, zeta (quinone reductase). Crystallins are separated into two classes: taxon-specific, or enzyme, and ubiquitous. The latter class constitutes the major proteins of vertebrate eye lens and maintains the transparency and refractive index of the lens. The former class is also called phylogenetically-restricted crystallins. This gene encodes a taxon-specific crystallin protein which has NADPH-dependent quinone reductase activity distinct from other known quinone reductases. It lacks alcohol dehydrogenase activity although by similarity it is considered a member of the zinc-containing alcohol dehydrogenase family. Unlike other mammalian species, in humans, lens expression is low. Alternatively spliced transcript variants encoding different isoforms have been found for this gene. One pseudogene is known to exist. [provided by RefSeq, Sep 2008] (NCBI Entrez Gene Database, 1429)
Link: https://ncbi.nlm.nih.gov/gene/1429
Set type: gene perturbation
Association: gene-gene associations by differential expression of gene A following perturbation of gene B
Measurement: gene expression by L1000 assay

Increased expression (250):
GNAS, PCP4, POSTN, RAD23B, TMEM158, PEG10, PCSK1, RGS10, IGFBP5, TSPYL5, CTSB, HLA-DRA, CADM1, PAK1, SPARC, CHGB, TM4SF1, LEF1, AKT3, XPO7, PLOD2, FKBP10, VLDLR, CD74, BASP1,
HLA-B, SPOCK1, SRPX, TM9SF3, CD9, BEX1, EPCAM, LMO3, EMP1, SFRP4, LRRC15, SVIL, BEX3, ZBED2, SAT1, SCG5, PLAT, GOLM1, MMP9, KCNJ16, A2M, GREB1, PDGFC, TG, TRIB2,
CHN2, HOXB13, KLHL9, INHBA, S100A8, OSBPL10, CLDN3, THBS1, VEGFC, SYNE3, EGFL6, CORO1A, NKX2-2, MEN1, ASPN, ASCL1, RNF144A, MAGED1, COTL1, PAN2, PFKP, POMZP3, SERPINB2, PTN, CRELD2,
CAMK2B, GPD1L, CAST, TIMM22, CDH1, PDGFRL, CLDN8, PRR7, COL5A2, MSLN, NPY, RGS20, TFPI2, COMP, PCYOX1L, RTN1, LRIG1, CPVL, MARCKS, SOX11, NRIP1, SGCE, TLE4, DTX4, NAP1L2,
THBS4, CHD3, RCAN1, SYCP2, TNFSF4, CDH6, TUBB2B, FRMD4B, ZBTB10, TGFBI, CPE, CCN2, FBXO11, KCNN2, TACSTD2, NOP56, NDFIP1, HLA-F, TBX3, FZD3, DNAJC12, ST3GAL5, ARG2, PTGER4, LMNB1,
HLA-A, HMGB2, HSPA6, TMEM176B, NOL4, UNC45A, STEAP1, MARCKSL1, CD200, MSMB, FUCA1, MAP9, MB, SATB2, PTPRD, ARID4A, TIMM9, ACAT2, FN1, MYL6B, ATP6V0E2, NEO1, WT1, PKM, SPTSSA,
NELL1, TNC, ICOS, TIAM1, CNIH1, LAMP5, SCEL, NTM, ACP3, KCTD12, PNMA8A, IL1RAP, NKX2-1, PRKAR2B, FZD6, KLK3, KHDRBS3, TSHR, CAB39, ARID4B, CSGALNACT1, KDM3A, TLK2, ACTR2, FAM168A,
TMEM176A, LPXN, CDK2, ALCAM, BAG3, SAMD4A, EGR3, NELFCD, COL10A1, PRNP, PLS3, GLRB, ST8SIA1, SIX1, TPBG, EPYC, DPYSL3, KRT7, NT5E, SFRP1, PDE4D, COL11A1, CCNG1, HSP90B1, PEA15,
LXN, DENND5A, ACTR3, WAC, IPO13, MTARC1, PDE8B, KANK1, CITED1, LIPG, PARM1, IL27RA, PHLPP1, PDIA6, GRIA2, MMP10, DEFA6, YWHAZ, FAM171A1, SMPDL3A, PRSS8, CD163, IGSF1, PDLIM3, CD81,
IRF9, KIF14, TSPYL4, TFAP2C, ENTPD4, SCN3A, PTTG1, CD4, TSPAN7, SCD, SPRR3, LGALS3BP, APOLD1, TJP2, CD44, HECA, IMPDH2, RUBCNL, TRIP6, ELK3, GSPT2, RRBP1, VCAN, PRPF4, ZWINT

Decreased expression (249):
CLU, NFATC3, PPP1R3C, HPGD, CD40, AKR1B10, GATA2, CRYZ, AKR1C3, CYB5A, CA12, ANXA10, CXCR4, FTH1, C4BPA, SPINK1, CFD, RHOB, ARL4A, CFH, FGFR3, NHERF1, SOWAHC, RASGRP1, PROM1,
RHOBTB3, VNN1, CYP3A5, EEF1A2, RPA3, GPX2, HP, ADIRF, ITPR3, SULT1C2, TFPI, HSPB8, MME, ABCA8, KAZN, FSCN1, TST, CYBA, SLC6A8, BIRC3, CST7, RARRES2, TUBA4A, IMPA2, NKG7,
TM4SF4, CRP, GPX4, ID2, BST2, SCGB2A1, CASP2, AKAP8L, G0S2, ALDOB, BHMT2, PDZK1IP1, AQP3, DEFB1, CRISP3, KRT19, DHRS3, ORM1, HSD17B2, CTSW, OSBPL3, AZGP1, H1-2, GSTA1, PLEK,
TGFBR3, UGT2B28, TECR, TSPAN13, SCGB1D2, CENPX, GATM, CCL5, ALDH2, CITED2, PLAAT3, H2AZ2, GCNT3, ELANE, SEPTIN10, CLDN10, AGT, MYO5C, GPX3, ABCG2, ESR1, PIR, FABP4, CLC, TPSAB1,
APOBEC3G, EIF2AK2, NDUFB7, TNFAIP2, LY75, PDZD8, PRODH, SPEN, GNLY, ADH1B, SLC1A1, FXYD2, GZMH, DSE, LIMCH1, CA2, CYP4B1, LAMA2, CDA, BLVRB, CHEK2, METRN, STAT3, HMG20B, GZMA,
TBC1D9, SFN, NQO2, BRD4, CHI3L1, EFHD1, CNPY3, SUB1, HEATR1, BSG, AKR1C1, TFF2, AQP9, GSTT1, PLPP3, ACSL5, ZNF423, MRPL12, LGALS4, GAREM1, CREG1, CRYAB, CCDC85B, PRDX2, VAMP8,
EGLN3, HAL, CD69, PDGFRA, NAT1, ACVR1B, HNRNPL, PODXL, C19orf53, SDC2, STXBP2, EIF5A, ACKR3, UGCG, DCXR, HSP90B2P, ABCA6, HSD11B1, APOB, BMP4, ANKRD11, VPS72, FKBP1B, MOCOS, IQGAP2,
TFR2, PLLP, SLCO4A1, NFAT5, DNMT3A, P2RY14, BAD, CPB2, NOTCH1, GUK1, PLTP, NARF, SLC39A8, SERPINB9, GNA11, CST1, IDH2, MICALL2, KRT23, FGFR4, RGCC, ALB, TPST2, DDT, WNT5A,
CST4, APOL1, NFE2, GBA1LP, CPA3, LCP1, MFAP3L, PLK1, C9, KLF6, RAPGEF5, TFRC, OASL, TMEM160, SSBP2, TCIM, LTBP4, UCP2, MGLL, MOSPD1, CYP2C18, APOH, HSDL2, PTCH1, UBR4,
SLC3A1, PSMD11, PCK1, KLF2, NDP, PRF1, PPDPF, VPS37B, BIN1, SAA4, LY6D, RAB9A, REX1BD, EHHADH, INSIG2, BMP2, GLUL, CRYM, AK4, STC2, CLIC2, POU5F1P3, UGT2B4, CXCL6
